Organism: Mus musculus
Source: KEA3, kinase perturbations GEO library
Content: genes that change after a single kinase is perturbed (GEO study)

Genes (490):
Trappc2b, Eola1, Ncbp3, Rubcn, 1700030K09Rik, 1700123O20Rik, Faap100, Rmc1, 4930453N24Rik, Aars1, Abcf3, Abcg4, Abtb1, Abtb3, Adgra1, Adra2a, Aftph, Agap1, Agfg1, Aimp2, Alas1, Alkbh7, Anapc4, Ankmy2, Ap1m1,
Ap4b1, Ap5s1, Arel1, Arfgap1, Arhgap17, Arhgap23, Arhgef18, Arl11, Armc10, Armc6, Armcx2, Asns, Atg5, Atmin, Atp10a, Atp2a2, AU022252, Avpi1, Avpr1a, Axin2, B3galt6, B3gnt5, B9d2, Bag4, BC017643,
BC022687, Bcl6, Bcl7a, Bcs1l, Bet1l, Bid, Blmh, Btbd6, C87436, Calhm5, Camta2, Caskin2, Castor1, Cbx8, Cc2d1a, Cc2d2a, Ccdc126, Ccdc181, Ccdc28b, Ccnq, Cdan1, Cdk20, Cdk5rap1, Cdv3, Cep19,
Cep78, Cerk, Cfap97, Chac1, Chrac1, Coa4, Commd5, Cpt2, Creb3, Csk, Csnk1g3, Csnk2a2, Csrnp2, Ctns, Cutc, Cyria, Mtnap1, Dbp, Dcaf15, Dcun1d4, Ddit3, Ss18l2, Dgkg, Dhx32, Diras1,
Dis3l, Dlat, Dmac1, Dmap1, Dnaja2, Dnaja3, Dnajb12, Dnajc30, Dok5, Dolk, Dpp3, Dtx2, Dus1l, E2f6, Ecd, Ecsit, Eef1e1, Ehd4, Eif4ebp1, Elf1, Elovl1, Emc9, Ephb1, Exo5, Exoc8,
Exosc1, F8a, Fadd, Fam107b, Fam111a, Fam131a, Fam167a, Fam50a, Fam53a, Fam53c, Fbh1, Fbxo21, Fbxo28, Fjx1, Fpgs, Fubp1, Fzd2, Fzr1, Gars1, Gbx2, Gch1, Gemin4, Gfer, Gid8, Gipc1,
Gldn, Ccnq-ps2, Gnaz, Golga3, Gorasp1, Gpr146, Gpr85, Gspt2, Gtf2e1, Gtf2h2, Gtf2h4, Gtpbp2, Gtpbp3, Gzf1, H1f0, Hcfc1, Hemk2, Herpud1, Hexim1, Hgh1, Hilpda, Hps6, Hspa2, Hspa8, Hspb1,
Hyal2, Iars1, Iba57, Id4, Igf2bp2, Ing4, Ints12, Iqce, Iqgap2, Irf2bp1, Irf3, Irf9, Irgm2, Jagn1, Kat14, Kat5, Kat8, Kbtbd7, Kctd21, Kctd3, Keap1, Kif3c, Kmt5c, Lbh, Ldb1,
Leng9, Lima1, Limk2, Lims2, Lmo4, Lrfn3, Lrrk1, Lrrn3, Lrwd1, Lsm10, Lsm8, LTO1, Ly96, Lypla2, Lysmd1, Lzts2, Map6, Mapk14, Marchf5, Mast2, Mat2a, Med8, Meis1, Mettl1, Mettl3,
Mia2, Midn, Mier2, Mknk2, Mkx, Mlst8, Mogs, Morc2a, Mrm1, Mrm3, Mrpl12, Mrpl17, Mrpl2, Mrps22, Mrps7, Msto1, Mtap, Mterf4, Mthfd2, Pwwp3a, Myd88, Myo9b, Nae1, Nav1, Ndufaf1,
Nedd1, Nhlrc1, Nlk, Nme6, Nmu, Nol12, Notum, Nprl2, Nr2f1, Nsdhl, Nt5m, Nudt16l1, Nudt18, Nudt22, Nudt7, Nup42, Nup93, Nupr1, Orai1, Orai3, Orc5, Osbpl2, Otx1, Otx2, Ovca2,
Oxld1, P2ry1, Pald1, Pank4, Paqr7, Pard6a, Parp2, Pcgf1, Pdcd10, Pdk4, Pdlim7, Pes1, Pgp, Pgpep1, Pigx, Pkp2, Plekhg2, Plekhm1, Plpp1, Pmvk, Polr1a, Polr1e, Polr2h, Polr3b, Polrmt,
Ppargc1a, Ppcs, Ppp1r11, Preb, Prkd2, Prmt5, Prpf6, Prr14, Prune1, Psmg2, Ptgr3, Ptx3, Pus3, Pus7l, Pvr, Qrsl1, Rab29, Rab32, Rab33b, Rab34, Rab3ip, Rabif, Rad1, Rars2, Rbm4b,
Rcan1, Rela, Rgma, Rhobtb2, Rin1, Riox2, Ripk1, Rnf135, Rnf168, Rnf34, Rnpepl1, Rpain, Rps6ka1, Rpusd4, Rrp15, Rsad1, Rsrc2, Rtl6, Rxrb, Sall2, Samd9l, Sap30, Sap30l, Scg2, Sdhaf1,
Selenoi, Sephs2, Sergef, Sertad1, Sertad2, Sertm1, Setx, Sf3a1, Sgf29, Sh3bp5l, Shh, Sin3a, Skida1, Slain2, Slc22a23, Slc25a45, Slc30a5, Slc38a2, Slc39a13, Slc4a1ap, Slc52a2, Slc5a6, Slc66a1, Slc66a2, Slc67a2,
Slc8b1, Slx4, Smad2, Smarcad1, Smim12, Snupn, Snx16, Snx21, Snx33, Sox21, Sox9, Sphk1, Sphk2, Spred1, Spsb2, Srm, Srsf3, Srxn1, Ssu72, Ssx2ip, Stac, Stambp, Stard5, Stard8, Stk17b,
Stx5a, Sucnr1, Supt3, Surf2, Swap70, Sybu, Sytl2, Tab1, Taf12, Tbc1d13, Tbl2, Tefm, Tfb1m, Tgfb3, Thap11, Tigd2, Tjp1, Tjp2, Tlcd1, Tlk1, Tmem109, Tmem126b, Tmem167, Tmem177, Tmem185b,
Tmem186, Tmem203, Tmem53, Tnfrsf1a, Tprn, Trip6, Trmt61a, Tsc22d1, Tsen2, Fam98a, Ttc33, Tubb2a, Tubb6, Tuft1, Tulp4, Uaca, Ubap2, Ublcp1, Unc45a, Upf2, Usp33, Vcl, Vezf1, Vgf, Vma12,
Vps18, Vps33b, Vstm2b, Wasf1, Wbp1l, Wdr20, Wipf1, Wnt7a, Xbp1, Xkr8, Xtbd1, Yeats4, Zbtb22, Zbtb33, Zc2hc1a, Zc3h6, Zdhhc12, Zer1, Zfp27, Zfp3, Zfp30, Zfp41, Zfp532, Zfp60, Zfp655,
Zfp672, Zfp68, Zfp763, Zfp90, Zfp94, Zfpm1, Zfyve21, Zkscan4, Zmynd8, Zfp46, Zfp638, Zfp523, Znrd2, Zpr1, Zyx

Set: ROCK1 INHIBITION MOUSE GSE25829 SAMPLE 489
